GPR65 knockdown 96h PC3
Homo sapiens, Enrichr library L1000 Kinase and GPCR Perturbations

Set type: genes differentially expressed after knockdown, knockout, mutation or overexpression of the named gene
Resource: https://clue.io/

Up-regulated or higher (300):
A4GALT, ABCG4, ACHE, ACSL6, ADAM3A, ADAMTS8, ADARB2, ADM2, ADRA1A, AFF3, ALS2CL, AMBP, AMELY, AMH, ANGPTL7, ANKRD26, ANP32CP, APAF1, ARHGEF15, ARSF, ART1, ASIC2, ASXL1, ATF2, ATOH1,
ATP10A, ATP12A, ATRX, ATXN3L, B4GALT1, B4GALT7, BCORL1, BEND5, BFSP1, BTG4, C1orf50, C22orf31, C2CD3, CA5A, CABP2, CABYR, CACNA1E, CACNA1G, CATSPERG, CCDC28B, CCDC40, CCDC57, CCDC70, CCL7, CDC5L,
CDK13, CDKL2, CDKN2A-AS1, CDX4, CEACAM21, CEND1, CEP250, CFAP46, CMA1, CNGB3, CROCC, CYP2A7P1, CYP2W1, DCLK2, DLEC1, DLG1, DLGAP4, DLX6, DNAI1, DOCK9, DRD3, DTNB, EDN2, EEF1D, EEF1G,
EFNA4, EIF4E2, ELAC1, ELOA2, ENTREP2, EPHB4, EXTL1, FAM149A, FAM215A, FBXO24, FER1L4, FETUB, FGF8, FKBP8, FLJ13224, FN3K, FOXL1, FRAS1, FSCN2, FZD9, GALNT8, GAPDH, GCNT4, GDNF, GLRA1,
GLRA2, GNRH1, GPLD1, GPR27, GRAP, GRIK4, GRIN1, GRIP1, GRM1, GTPBP1, H2AC18, H4C13, H4C7, HABP4, HAP1, HAPLN2, HCRTR2, HEYL, HLA-DOA, HOXA6, HPCAL4, HRH3, HS6ST1, HTR1A, HTR4,
HTR7, HTR7P1, IBA57, ICOSLG, IFNA6, IL9R, IMPG1, JMJD7, KCNA2, KCNAB3, KCNC3, KCNH4, KCNQ4, KDM8, KIF1C, KIF25, KIF25-AS1, KIR3DX1, KLF17P1, KLK14, KLK15, KRT9, KSR1, LARGE1, LMAN1L,
LOC100507164, LOC145678, LOC157627, LOC389906, LOC399904, LOC729799, LPAL2, LPAR4, LRIT1, LRP6, LRRN2, LUZP2, LY6G6E, LZTS1, MAP2K5, MAP2K6, MAP2K7, MAP3K9, MATN4, MCF2, MEFV, MFAP3L, MINDY2, MKRN2, MORC3,
MOSPD2, MT3, MTHFR, MUSK, MVB12B, MVK, NAAA, NCKIPSD, NECTIN1, NEU2, NEUROG3, NGF, NKX2-8, NLGN3, NPPC, NRG2, NRIP2, NRXN2, NUP214, ODF1, OR12D2, OR2H2, OTUD7B, P2RX6, PAPOLB,
PAX3, PCDHB3, PCNX2, PDGFB, PDPK1, PDZD7, PHAF1, PHF20L1, PHLPP1, PKNOX2, PLD1, PLEKHG3, PMFBP1, POU3F1, PPP4R4, PRDM1, PRKCG, PRMT8, PRPSAP1, RAB40AL, RAB6A, RAI1, RBMS3, RBP3, REST,
RGS10, RGS12, RLBP1, RND2, RPL14, RPL27A, RPLP2, RPS3A, RPS4X, RUNX2, RXFP3, SAMD4B, SCAND2P, SCARB1, SCNN1G, SEMA3D, SEMA6C, SERPINA7, SGPL1, SLC12A5, SLC13A2, SLC15A1, SLC16A10, SLC22A7, SLC26A1,
SLC41A3, SLC4A7, SLITRK2, SNCG, SOX10, SPEF1, SPTBN2, SPTLC3, SRPK2, SSX5, ST14, STXBP6, SYNGR1, TBC1D2B, TBX10, TEKT2, TEX28, TIAM1, TLL2, TMEM94, TMPRSS15, TNNI3K, TNP1, TNP2, TNR,
TOM1L2, TP53AIP1, TREX2, TRIM46, TRPM1, TSGA10, TSSK1B, TUBA1C, TULP3, UBE2D2, UBE2O, UBTD1, URB1, USP9X, VDAC1, VENTXP1, WNT3, XIST, ZIC4, ZNF208, ZNF250, ZNF3, ZNF440, ZNF654, ZNHIT1

Down-regulated or lower (300):
ADAM20, ADAM5, ADAMTS2, ADGRV1, AGFG2, AIPL1, AKIRIN2-AS1, ALDOA, ANAPC13, AP4E1, APOL5, ARFGAP1, ARL2BP, ARMCX4, ASB4, ATP1B4, ATP6V0A2, B3GALT1, BAIAP2L2, BMP15, BPESC1, BPNT1, BTRC, C13ORF41, C2CD2L,
C3orf36, CABP5, CACNA1C, CASP10, CATR1, CDH20, CELF3, CFAP68, CHD2, CHRM2, CHRNB3, CHRNB4, CLSPN, CPSF7, CR1, CRYGB, CST8, CXCR1, CYB5B, DCC, DDX10, DDX19A, DDX28, DIAPH2-AS1, DIAPH3,
DIO3, DKFZP434C153, DMC1, DUS2, EHMT2, ELK4, EMX1, EPB41L5, ESS2, FAM135A, FAM153A, FAM76A, FBXO4, FBXW10B, FGF22, FKRP, FSHB, GABRG3, GCKR, GFM1, GH2, GHSR, GNRHR, GP5, GPR107,
GPR12, GPR135, GRIK1, GRIN2A, GRIN2B, GSC2, GTF3C2, GUCY2F, H2BC13, HACL2, HAUS5, HCG4B, HCN4, HNRNPA3P1, HNRNPR, HOXC5, HRH4, HTR1E, IDH1, IFNA10, IFNA5, IFNA8, IKZF2, IL10, IL17A,
IL22, IL5RA, IL9, ILF3, IMPG2, INKA2, IQCK, KALRN, KATNB1, KCNA10, KCNC4, KCNJ5, KCNMB2, KIAA0087, KIAA0319, KIAA0408, KIAA0509, KIR2DL1, KIR2DL3, KIR2DS2, KIR2DS3, KIR3DL1, KNL1, KRT32, KRT35,
KRTAP1-3, KRTAP2-4, KRTAP4-7, LAMB4, LCOR, LGALS13, LINC00574, LINC00837, LOC100505960, LOC100507284, LOC51145, LOC729164, LZTR1, MAML3, MAPK11, MAPK4, MGAT5, MGC4859, MIP, MORC1, MRM1, MROH9, MT1H, MTERF4, MTMR10,
MYO3A, NCR3, NDUFA5, NDUFAF5, NDUFB7, NEUROD4, NOL12, NOLC1, NOX3, NPHS1, NPVF, NPY2R, NPY4R, NR2E3, NR5A1, NR6A1, NSFL1C, NSUN7, NUBP2, OCLM, OGFOD2, OPN1SW, OR11A1, OR1D2, OR1E1,
OR1G1, OR2B6, OR2F2, OR2J2, OR2J3, OR3A1, OR3A3, OR5I1, OR6A2, OR7A17, OR7E24, P2RY4, PADI4, PAX4, PCDHB8, PCYT1A, PDE6C, PDE6H, PDPR, PEX26, PIK3R4, PIK3R5, PLAAT2, PLCB2, PLSCR2,
POLDIP3, POLR2C, POU1F1, PPBPP2, PPP5C, PRDM5, PRDM9, PRMT2IP, PRMT7, PRO2012, PRPF31, PRPS1L1, PSORS1C1, PTPRN, PURG, PVT1, RAB9BP1, RABL3, RAN, RAP1GAP, RAVER2, RBMY2FP, REG1CP, RFX3, RHBDL1,
RING1, RMDN3, RNF122, RNF17, RNPS1, RO60, RPL12, RPL19, RPL36A, RPL8, RPS3, RTEL1, S1PR2, SAA3P, SAGE1, SEC14L3, SENP3, SENP5, SHOX, SKAP1, SLC12A4, SLC17A9, SLC18A1, SLC25A30, SLC2A4,
SLC4A10, SLC4A5, SLC4A8, SLC5A2, SLC68A1, SLCO1A2, SLCO2B1, SMIM2, SNTB2, SP4, SPACA1, SPO11, TAAR3P, TACR2, TAF6L, TAS2R13, TAS2R16, TAS2R4, TAS2R7, TAS2R9, TBR1, TESPA1, TEX12, TIGD6, TRMT44,
TRMT61A, TRPA1, TUBB1, U2AF2, UBQLN3, ULBP1, ULK4, USH2A, USP29, USP49, VAC14, WDR62, WNT2B, XIAP, ZC3H7B, ZFPL1, ZNF157, ZNF205-AS1, ZNF214, ZNF221, ZNF324, ZNF44, ZNF613, ZNF695, ZNF814
